Gene list: K562_Lomustine_10nM_24h
Species: Homo sapiens
Database: Harmonizome dataset Sci-Plex Drug Perturbation Signatures
Description: Lomustine 10nM perturbation in K562 cell line at 24h timepoint (Sci-Plex)
Set type: drug perturbation
Association: gene-drug perturbation associations by differential expression of gene following drug perturbation
Measurement: gene expression by RNA-seq

Increased expression (500):
P4HA1, LRBA, PRKCB, FHIT, ZDHHC14, ARHGAP24, AGAP1, HBG1, HBG2, PLCL1, EXOC6, ABCC4, NFIA, SLC25A37, ZFPM2, SLC25A21, SOS1, XPO1, SLC2A3, LMBR1, H3-3B, TARBP1, CCDC91, PCDH9, CNST,
MUSK, NIBAN1, GAPDH, NCAM2, FDFT1, RB1CC1, USP6NL, OSBPL8, TFRC, SENP6, ATRX, RPS14, UQCRH, POU2F1, RAPGEF2, CPED1, BRIP1, CAPZA1, IGF2BP1, STAT5A, WDR59, CHD4, GMPR, RPS12, GRB10,
CDC37, TFPI, SMARCC1, LATS1, CCDC88A, MACF1, ATP2A3, HSPA4, MAP3K4, RHAG, NPEPPS, PTBP2, FAM13A, NSD3, PIK3CA, SEL1L3, PPM1F, PKN2, NUP153, PIK3CB, THRB, NBAS, PA2G4, TTC28, CDC25C,
IPO11, ABL1, RNF138, SLC2A13, LRIF1, USP20, VIM, RORA, SRPK2, TRA2A, MYH10, RAB3GAP2, DPEP3, IARS1, ATP1A4, ANO10, PIP4K2A, CCAR1, MOB1B, METAP2, GOLGA4, TXNDC12, INTS4, SLC6A6, MICU1,
ACTN4, IGF2BP3, CLYBL, TENM1, COX19, PPP2R5C, NUDCD3, PDLIM5, ERC1, NFE2L2, RBBP7, PEAK1, ZNF217, POLK, CEP83, RIPOR3, VPS13B, MTDH, HM13, GGNBP2, SSBP2, SEC62, SASH1, ERO1B, DIAPH3,
MEF2C, RPL23A, URB1, PABPC1, KCTD20, TRPS1, ABHD5, SMARCA4, SETD5, RPS6KC1, SSR2, CLSPN, PIK3C2A, SET, WDFY3, NUP98, KCNH2, ZNF451, AFG2A, ANKRD28, TET1, DFFA, TUBA1C, KHDRBS1, RPS9,
ANK3, PSMD1, GLO1, PDPK1, EIF4E, EPAS1, ZNF609, SPC24, FNBP1, ABCA3, TSEN2, ANK1, LOC112694756, UBE2L3, HBE1, FAM222B, MTHFD1, BRD4, MYO9A, ARHGAP18, DIAPH1, TRIM37, CLPX, R3HDM1, SRSF11,
CCT5, KLHL18, TUT4, CCT4, RPL32, FAM78A, GON4L, ARHGAP11B, ACADM, TBC1D4, MLXIP, RAB3GAP1, PTCD3, ZMYM2, CUL1, MSH3, TEC, RPS23, IKZF1, SORT1, CARNMT1, DNPEP, NF1, SLC38A9, KLHL13,
FNBP4, ST3GAL2, EHMT1, SLC25A13, HBA1, SETD1B, GABRG3, NUDT4, RLF, CD53, ANXA1, GMPS, KIF16B, PRPF40A, DNAJB14, PIGL, HADHA, FASN, UTP4, AARS1, SLC19A1, CERS6, SLC7A11, SNTA1, GSE1,
ATL3, FARSA, RBBP6, MDN1, AFDN, ARID1B, LAMP1, SYNCRIP, BUD23, LMAN1, DESI2, UNKL, LCOR, YWHAE, MPG, SLAIN2, VRK2, TNIK, CTCF, FGF13, SERBP1, HERC2, PRDM2, ARF1, TADA2A,
MKNK2, ZNF43, AGPAT1, ATG7, MTHFR, UBC, KLHL20, ACTG1, PNISR, ENO1, PDCD11, DNAJC7, RNF145, RTN3, ZNF618, LDB2, CNOT10, PFKP, ARL6IP6, ZCCHC7, INSIG1, SLC2A1, LEPROT, RNMT, ZFR,
GFPT1, PTPN7, SPIDR, ARHGAP6, MIA3, YWHAB, CNOT6, SAMD4B, NAV1, BCL6, PLD3, TSPAN14, RPL5, STXBP5, PMS1, LRPPRC, TXLNG, DENND4A, MCM10, SUPT16H, ERBIN, TENT4A, UBR4, CEP85L, HSPA1A,
COX8A, GALK2, PDE3B, VRK3, WASF2, PCCB, RYK, RPL36A, ACSM3, CCDC18, RPSA, CENPE, CAPN1, RCC1, PPCDC, PTK2, MYLIP, NAA15, MSMO1, NUBPL, RPS5, ARTN, EEA1, SCMH1, NCOR1,
NEMF, RAD21, PUM1, NCAPG, HMGB2, PTBP3, AP2B1, STK40, FLOT1, PITPNB, CDC123, WARS1, OSBPL3, MTHFD1L, SEMA4B, WSB1, CLTCL1, MDC1, KLHL23, POTEF, NCOA4, MRPL3, AKAP10, KIAA1958, ANKLE2,
PIK3C3, ADGRE2, MIDEAS, DEPDC1B, ANKS6, PFN1, RNF216, ST3GAL3, CADPS2, RESF1, NSD1, ZFC3H1, SPATS2, LYPLA1, ACAD10, DPP9, MARCHF7, FBXO42, BCLAF1, P4HB, RNF24, PTGER3, UNK, CDK19, CHCHD2,
RUFY1, STRBP, ROBO2, RBM17, ERMAP, U2SURP, KHSRP, POLR2J3, CAPRIN1, TAF1B, PHIP, RANBP3, RCL1, PICALM, ANAPC10, ZSCAN5A, USP21, USP8, CASP2, IL17RA, QKI, SPRED2, SLC6A8, CCDC125, CD46,
CARM1, TNFRSF1B, FIRRM, CEP104, CSNK1D, MRRF, SIPA1L3, EP300, NUP43, BRD2, NAP1L1, MINDY2, BBS4, CCT6A, RPL30, VWDE, CHST11, SRRM2, ARG2, MTR, MPDU1, VPS29, ITPR1, PRAME, TMEM267,
ARID3A, ZNF100, ZSCAN9, CPQ, FKBP14, PTMA, PIGBOS1, TMEM116, MBNL1, WTAP, RBM41, WNT5B, NEBL, LDHB, STIL, BICD1, RAB7A, ZNF644, SEPTIN11, NRIP1, HDAC4, IQGAP2, TUBA1B, THRAP3, RPS3A,
TAX1BP1, RAB27B, S100PBP, ZNF611, ATF6, HEXB, PDIA4, UBR5, EHBP1, HAUS2, NT5C2, KCMF1, TULP4, ZC3H3, ACYP2, EIF3M, COX6C, SIAH2, SLC15A4, TMEM63A, MAPDA, STAU1, SLU7, ENOSF1, SS18,
EIF6, PHKA2, VAMP8, RBMX, TRAFD1, TPM3, PIAS1, PUM2, NUP188, EGLN1, CFAP298, DLGAP4, PSMD7, SOD2, ELP4, XPO4, WDR37, GSTK1, GNB2, RAD23B, CEMIP2, BBLN, AKAP19, PIKFYVE, IPO5

Decreased expression (500):
PRKCA YES1 JARID2 KLHDC10 XPR1 ALDH1A2 TNRC6B NUP210 CANX KDM2A SLC38A1 MAML2 KIF2A LDLR MON2 EXOC4 ASPH BCOR EIF3H VCL NAP1L4 SON BRAF SCN9A FBXL20
PI4KA AFF1 RBM39 RBBP4 GOLGA2 ST6GAL1 RERE ZBTB38 HERC1 BACH2 TMEM165 UBE2E1 PRRC2C CMIP MEIS2 TASOR2 BMPR2 TFCP2 NRDC USP32 RNF115 MKLN1 SIPA1L1 RHOBTB3 PTGES2
REPS1 NEDD4L ASH1L NEK1 SND1 PPP4R3B DOCK11 TTC17 AIG1 RFWD3 MMS22L NFAT5 KANSL1 PACS1 LRP12 LTBP1 LIN28B TPX2 RTN4 ENSA PHYKPL RPL12 ARIH1 GPATCH8 UBE3C
CALR METTL15 RPL28 KIF13A ANKRD11 NMU FAM168A CTSD PPP2R5E MCPH1 TMCC1 DOCK8 SSH2 PMEPA1 ANKIB1 HNRNPU USP47 AAK1 MOB3B NR6A1 TNPO1 BSG MTPN VMP1 MYO1D
HSP90B1 ABL2 SIK3 AKAP8L PDSS2 RARS1 CHD9 FLNA GNB1 FDPS APTX CALU CLPTM1 UBE3D XPO7 NPRL3 RNF217 N4BP2L2 DARS1 UBR1 ETF1 GTF2H1 TNPO3 NCOA3 PHC3
FTO ANAPC5 SSBP3 WWOX ATL2 FTL TPST2 USP34 MYB ARID4B CERT1 MAP4 DDX46 SCFD2 GOLM2 SCAI CHD8 DBT ARFGEF1 NQO2 UBR3 MVD LIN54 TNKS PTBP1
BLM CENPF NUP160 MYO3B TEAD1 PHACTR4 FBXL13 GGA2 ANTXR2 BRCA1 MBD5 XXYLT1 ITFG2 UBE2N SETX TMEM164 ABCC5 HERC4 C1orf159 TUBB STX5 SFXN5 UBA2 ECHDC1 PRKAA1
ZNF83 NCOA2 CLIP1 VPS51 FAM117A PDXDC1 DNAJC9 ZKSCAN1 KIF5B GALNT2 COA1 CDR2 IQGAP1 RO60 DAAM1 HSPD1 AHCYL2 ZNF124 GLUL AK1 RPL6 EIF3J ELOVL5 E2F3 CWC22
RSL1D1 DNAJB6 USP9X OSBPL6 RNGTT CTDSPL2 LUC7L DDX56 FASTKD1 TNPO2 PSMB7 AKAP11 VIRMA TBCE HEATR1 FOXK2 ZNF804A RFX7 PARN DMD AGFG1 CCDC57 PRKRIP1 MED27 CD44
RAB27A CUX1 PDIA5 CDC27 TRIM33 PHKB CSNK2A2 ATAD2B TAF2 AMBRA1 TERF2 LPIN1 SCAP ABHD2 FOXJ3 MTG2 SLC30A9 TMEM131L CYP20A1 DCHS2 TAOK3 HPCAL1 USP24 KLF1 LYN
GRB2 SERP1 NUMB H3C4 TET3 DCUN1D4 PPIP5K2 PARVB STEAP1B PIBF1 CENPP NUP88 TRAPPC8 LDAH RNF157 SSR1 RICTOR CRTC3 SHPRH CELF1 NSUN4 HSPA5 GIPC1 FUT8 KNL1
RPRD2 GULP1 KMT2C BIN3 PANK3 GARRE1 KIF14 CALN1 WAPL TMEM135 MRTFA CXXC5 TACC3 DPP8 DDX6 YWHAZ TOP2A KATNA1 DPM1 CBFA2T2 BAZ1A NGLY1 INO80 RBM3 TUT7
CRADD ROCK2 EPHB6 AEBP2 GTF3C2 SLC20A2 MARK4 ATP5MC2 CDK8 NUFIP2 SFSWAP LNX1 ZMYND8 WASL POGZ FUCA2 PPARGC1B SMPD4 EFTUD2 ANO6 CCDC47 UBE2E3 GTF2E2 NUP155 CWC27
PARK7 STON2 PSMB1 ITGA2B AHCYL1 TRUB2 ATF7IP2 ABHD18 TANC2 CSMD1 MTOR RFX2 PUS7 PRKCSH SATB2 KIF3B DNAAF9 NDUFA10 MRPS31 RNF215 RABEPK ATP11A SUMF2 SYNJ2 LEMD3
DDHD1 UBE2D3 FUBP1 OPA3 GAB2 MCM9 NPTN DST MTCH2 TAF1D RPS29 RPL14 MAPK14 SLC3A2 DCAF5 G3BP1 ANKRD12 STX8 ADAMTS3 PPP2R2D SRP54 SNX3 RALY TSC22D2 UBAP2
RELN SPCS2 PRKACB SLC35E3 EPS15L1 CYRIB ZNF3 GNPDA1 CLASP1 CCP110 SHQ1 LSM14A NPLOC4 DYNC1LI2 GLYR1 NOP58 RABGAP1L FAM120B TOMM20 PAXBP1 ARHGAP22 REV3L TMEM217 COXFA4 SEH1L
ABCB7 HECTD4 DLG5 RABGAP1 CTSB KRT8 EVL TUBGCP4 FNDC3B SMG5 PPP4R3A PLCD1 RNF8 XPO5 CDH12 ELL2 KLHDC4 TSEN15 PUM3 C19orf25 FBXL17 ADAMTS14 AHDC1 ZNF276 SUGCT
LRCH3 RPS6 LRRFIP1 PPDPF PPP4R1 DCP2 WWC2 PDXK CLIC1 DNM1L ADPGK MTFR1 TUBGCP3 IMMP2L ERCC2 RABEP2 CDC42 SMIM8 GBE1 CREM QARS1 DGKD TRIM24 PPM1E MRPL4
PDCD6IP KDM5A COASY VARS1 SLC25A12 TPD52L1 LARP1B RNF130 DROSHA PTK2B BST2 SLC25A42 ESRRA ERCC1 POM121C RSBN1L RCOR1 SCAF11 DNASE1 SENP5 ASAP1 PTTG1IP UBA52 DCP1A ERGIC1
LARS1 PRPF6 HSPA9 TTLL3 GPHRA ST3GAL1 SPTBN1 NUDCD1 MECP2 NUDT5 CNOT4 CDCP1 CLEC16A CDK13 UBE2D2 CTNNA1 CDYL MAP3K7 RPS16 FLT1 MPV17 LNPK RAB12 CPSF7 ORC3
